LJP005 SKBR3 24H-NVP-BEZ235-10
Homo sapiens, Enrichr library LINCS L1000 Chem Pert

Set type: genes differentially expressed after treatment with a drug or compound
Resource: https://clue.io/

Up-regulated or higher (125):
- ACTA2 (actin alpha 2, smooth muscle)
- ADO (2-aminoethanethiol dioxygenase)
- AHNAK (AHNAK nucleoprotein)
- AKAP13 (A-kinase anchoring protein 13)
- ANKRA2 (ankyrin repeat family A member 2)
- ANXA11 (annexin A11)
- ANXA4 (annexin A4)
- ARHGAP12 (Rho GTPase activating protein 12)
- ATF3 (activating transcription factor 3)
- ATP5MC2 (ATP synthase membrane subunit c locus 2)
- BACE2 (beta-secretase 2)
- BTG1 (BTG anti-proliferation factor 1)
- CALML5 (calmodulin like 5)
- CAMK2N1 (calcium/calmodulin dependent protein kinase II inhibitor 1)
- CAST (calpastatin)
- CD55 (CD55 molecule (Cromer blood group))
- CD59 (CD59 molecule (CD59 blood group))
- CD99 (CD99 molecule (Xg blood group))
- CDK7 (cyclin dependent kinase 7)
- CDKN1C (cyclin dependent kinase inhibitor 1C)
- CEMIP (cell migration inducing hyaluronidase 1)
- CIRBP (cold inducible RNA binding protein)
- CPD (carboxypeptidase D)
- CST1 (cystatin SN)
- CTSL (cathepsin L)
- CYTH1 (cytohesin 1)
- DEPTOR (DEP domain containing MTOR interacting protein)
- DHRS3 (dehydrogenase/reductase 3)
- DNAJC12 (DnaJ heat shock protein family (Hsp40) member C12)
- DUSP4 (dual specificity phosphatase 4)
- EFNA1 (ephrin A1)
- EIF1AY (eukaryotic translation initiation factor 1A Y-linked)
- EIF3D (eukaryotic translation initiation factor 3 subunit D)
- EIF4B (eukaryotic translation initiation factor 4B)
- ELF3 (E74 like ETS transcription factor 3)
- ERBB2 (erb-b2 receptor tyrosine kinase 2)
- ERBB3 (erb-b2 receptor tyrosine kinase 3)
- EXPH5 (exophilin 5)
- FOXO3 (forkhead box O3)
- FTH1 (ferritin heavy chain 1)
- FXR1 (FMR1 autosomal homolog 1)
- GABRP (gamma-aminobutyric acid type A receptor subunit pi)
- GBP2 (guanylate binding protein 2)
- GCC2 (GRIP and coiled-coil domain containing 2)
- GDF15 (growth differentiation factor 15)
- GLRX (glutaredoxin)
- GPNMB (glycoprotein nmb)
- GPR137B (G protein-coupled receptor 137B)
- GPR37 (G protein-coupled receptor 37)
- GRB7 (growth factor receptor bound protein 7)
- GREM1 (gremlin 1, DAN family BMP antagonist)
- GRN (granulin precursor)
- GULP1 (GULP PTB domain containing engulfment adaptor 1)
- H2AC25 (H2A clustered histone 25)
- HBP1 (HMG-box transcription factor 1)
- HES1 (hes family bHLH transcription factor 1)
- IFI27 (interferon alpha inducible protein 27)
- IFITM1 (interferon induced transmembrane protein 1)
- IGBP1 (immunoglobulin binding protein 1)
- IL20RA (interleukin 20 receptor subunit alpha)
- KDM3A (lysine demethylase 3A)
- KLHDC2 (kelch domain containing 2)
- LCN2 (lipocalin 2)
- LEPROT (leptin receptor overlapping transcript)
- LGALS3 (galectin 3)
- LINC00342 (long independently transcribed non-coding RNA 342)
- LRRFIP1 (LRR binding FLII interacting protein 1)
- LXN (latexin)
- MAFF (MAF bZIP transcription factor F)
- MARCKS (myristoylated alanine rich protein kinase C substrate)
- MBNL2 (muscleblind like splicing regulator 2)
- MLPH (melanophilin)
- MME (membrane metalloendopeptidase)
- MTUS1 (microtubule associated scaffold protein 1)
- MVP (major vault protein)
- MYO6 (myosin VI)
- N4BP2L1 (NEDD4 binding protein 2 like 1)
- NBR1 (NBR1 autophagy cargo receptor)
- NCK2 (NCK adaptor protein 2)
- NDRG1 (N-myc downstream regulated 1)
- OPTN (optineurin)
- PAPSS2 (3'-phosphoadenosine 5'-phosphosulfate synthase 2)
- PARP4 (poly(ADP-ribose) polymerase family member 4)
- PFDN5 (prefoldin subunit 5)
- PHF20 (PHD finger protein 20)
- PLBD1 (phospholipase B domain containing 1)
- PLCB4 (phospholipase C beta 4)
- POLR1D (RNA polymerase I and III subunit D)
- PPOX (protoporphyrinogen oxidase)
- PRSS8 (serine protease 8)
- PTPN12 (protein tyrosine phosphatase non-receptor type 12)
- QARS
- QPCT (glutaminyl-peptide cyclotransferase)
- RAB11FIP1 (RAB11 family interacting protein 1)
- RAP1GAP (RAP1 GTPase activating protein)
- RGS10 (regulator of G protein signaling 10)
- RPL36 (ribosomal protein L36)
- S100A10 (S100 calcium binding protein A10)
- S100A11 (S100 calcium binding protein A11)
- S100P (S100 calcium binding protein P)
- SAT1 (spermidine/spermine N1-acetyltransferase 1)
- SCGB2A1 (secretoglobin family 2A member 1)
- SDCBP (syndecan binding protein)
- SEMA5A (semaphorin 5A)
- SERPINE1 (serpin family E member 1)
- SH3YL1 (SH3 and SYLF domain containing 1)
- SLC16A6 (solute carrier family 16 member 6)
- SMAD3 (SMAD family member 3)
- SNHG32 (small nucleolar RNA host gene 32)
- SOS2 (SOS Ras/Rho guanine nucleotide exchange factor 2)
- SOX9 (SRY-box transcription factor 9)
- SQSTM1 (sequestosome 1)
- STXBP2 (syntaxin binding protein 2)
- TFPI (tissue factor pathway inhibitor)
- TMC5 (transmembrane channel like 5)
- TMEM63A (transmembrane protein 63A)
- TRAF5 (TNF receptor associated factor 5)
- TRIM2 (tripartite motif containing 2)
- TSC22D1 (TSC22 domain family member 1)
- VAT1 (vesicle amine transport 1)
- VCL (vinculin)
- VIM (vimentin)
- WIPI1 (WD repeat domain, phosphoinositide interacting 1)
- YBX3 (Y-box binding protein 3)
- ZNF277 (zinc finger protein 277)

Down-regulated or lower (93):
- NCAM1 (neural cell adhesion molecule 1)
- LTF (lactotransferrin)
- GPX3 (glutathione peroxidase 3)
- TYMS (thymidylate synthetase)
- GCLM (glutamate-cysteine ligase modifier subunit)
- FADS1 (fatty acid desaturase 1)
- SRM (spermidine synthase)
- DHCR7 (7-dehydrocholesterol reductase)
- SLC35B1 (solute carrier family 35 member B1)
- FOLR1 (folate receptor alpha)
- ALG8 (ALG8 alpha-1,3-glucosyltransferase)
- CCNA2 (cyclin A2)
- SLC16A1 (solute carrier family 16 member 1)
- SDF2L1 (stromal cell derived factor 2 like 1)
- SMC1A (structural maintenance of chromosomes 1A)
- PDZK1 (PDZ domain containing 1)
- GINS2 (GINS complex subunit 2)
- FEN1 (flap structure-specific endonuclease 1)
- S100A2 (S100 calcium binding protein A2)
- CHRDL1 (chordin like 1)
- SPARCL1 (SPARC like 1)
- MS4A6A (membrane spanning 4-domains A6A)
- SPP1 (secreted phosphoprotein 1)
- ZMIZ1 (zinc finger MIZ-type containing 1)
- C3 (complement C3)
- BIRC5 (baculoviral IAP repeat containing 5)
- PSMD1 (proteasome 26S subunit, non-ATPase 1)
- RRBP1 (ribosome binding protein 1)
- OLFM1 (olfactomedin 1)
- NAT1 (N-acetyltransferase 1)
- SFN (stratifin)
- POSTN (periostin)
- EBP (EBP cholestenol delta-isomerase)
- FADS2 (fatty acid desaturase 2)
- RBBP8 (RB binding protein 8, endonuclease)
- MELK (maternal embryonic leucine zipper kinase)
- ZWINT (ZW10 interacting kinetochore protein)
- IGKV1-5 (immunoglobulin kappa variable 1-5)
- SNRNP25 (small nuclear ribonucleoprotein U11/U12 subunit 25)
- POLR3K (RNA polymerase III subunit K)
- LAGE3 (L antigen family member 3)
- IGFBP2 (insulin like growth factor binding protein 2)
- ADH1B (alcohol dehydrogenase 1B (class I), beta polypeptide)
- ENO1 (enolase 1)
- DCXR (dicarbonyl and L-xylulose reductase)
- MYCBP (MYC binding protein)
- SCD (stearoyl-CoA desaturase)
- PBX3 (PBX homeobox 3)
- CHORDC1 (cysteine and histidine rich domain containing 1)
- CDC25A (cell division cycle 25A)
- GINS1 (GINS complex subunit 1)
- GAL (galanin and GMAP prepropeptide)
- CDKN3 (cyclin dependent kinase inhibitor 3)
- CNN3 (calponin 3)
- KRT6A (keratin 6A)
- PCP4 (Purkinje cell protein 4)
- LAPTM5 (lysosomal protein transmembrane 5)
- LMO3 (LIM domain only 3)
- NDUFB2 (NADH:ubiquinone oxidoreductase subunit B2)
- ICMT (isoprenylcysteine carboxyl methyltransferase)
- MGP (matrix Gla protein)
- LRRC59 (leucine rich repeat containing 59)
- IGL (immunoglobulin lambda locus)
- FGFBP1 (fibroblast growth factor binding protein 1)
- LBR (lamin B receptor)
- POP5 (POP5 ribonuclease P/MRP subunit)
- CTPS1 (CTP synthase 1)
- PHGDH (phosphoglycerate dehydrogenase)
- FASN (fatty acid synthase)
- CDC20 (cell division cycle 20)
- PYCR1 (pyrroline-5-carboxylate reductase 1)
- SRRM1 (serine and arginine repetitive matrix 1)
- PARP2 (poly(ADP-ribose) polymerase 2)
- PGRMC1 (progesterone receptor membrane component 1)
- KRT5 (keratin 5)
- CDK1 (cyclin dependent kinase 1)
- HSPA1A (heat shock protein family A (Hsp70) member 1A)
- ST7 (suppression of tumorigenicity 7)
- COL4A5 (collagen type IV alpha 5 chain)
- CHEK2 (checkpoint kinase 2)
- MYBL2 (MYB proto-oncogene like 2)
- TMX2 (thioredoxin related transmembrane protein 2)
- NPY1R (neuropeptide Y receptor Y1)
- ABAT (4-aminobutyrate aminotransferase)
- STMN1 (stathmin 1)
- EZH2 (enhancer of zeste 2 polycomb repressive complex 2 subunit)
- RRM2 (ribonucleotide reductase regulatory subunit M2)
- IGHM (immunoglobulin heavy constant mu)
- CLU (clusterin)
- NME1 (NME/NM23 nucleoside diphosphate kinase 1)
- TMEM97 (transmembrane protein 97)
- FRZB (frizzled related protein)
- CD24 (CD24 molecule)
